Gene list: CPC006 EFO27 6H-menadione-10.0
Species: Homo sapiens
Database: Enrichr library LINCS L1000 Chem Pert
Set type: genes differentially expressed after treatment with a drug or compound
Resource: https://clue.io/

Up-regulated or higher (70):
- TAOK2 (TAO kinase 2)
- TMEM106C (transmembrane protein 106C)
- ITPK1 (inositol-tetrakisphosphate 1-kinase)
- NR3C1 (nuclear receptor subfamily 3 group C member 1)
- TRMT5 (tRNA methyltransferase 5)
- CYP2A7P1 (cytochrome P450 family 2 subfamily A member 7 pseudogene 1)
- PPIA (peptidylprolyl isomerase A)
- C11orf71 (chromosome 11 open reading frame 71)
- CCDC59 (coiled-coil domain containing 59)
- NR0B2 (nuclear receptor subfamily 0 group B member 2)
- CNOT6 (CCR4-NOT transcription complex subunit 6)
- PTK2B (protein tyrosine kinase 2 beta)
- NPTN (neuroplastin)
- AAGAB (alpha and gamma adaptin binding protein)
- ADRA1A (adrenoceptor alpha 1A)
- SLC26A1 (solute carrier family 26 member 1)
- TBC1D1 (TBC1 domain family member 1)
- TAPBPL (TAP binding protein like)
- ESR1 (estrogen receptor 1)
- KATNA1 (katanin catalytic subunit A1)
- ADGRE5 (adhesion G protein-coupled receptor E5)
- ADAMTS7 (ADAM metallopeptidase with thrombospondin type 1 motif 7)
- IBTK (inhibitor of Bruton tyrosine kinase)
- HAVCR1 (hepatitis A virus cellular receptor 1)
- ARL6IP1 (ARL6 interacting reticulophagy regulator 1)
- IL16 (interleukin 16)
- CPNE6 (copine 6)
- KDM4A (lysine demethylase 4A)
- KCNA2 (potassium voltage-gated channel subfamily A member 2)
- ATG4A (autophagy related 4A cysteine peptidase)
- HSP90B1 (heat shock protein 90 beta family member 1)
- MROH9 (maestro heat like repeat family member 9)
- LAMB4 (laminin subunit beta 4)
- CCL5 (C-C motif chemokine ligand 5)
- IMPG1 (interphotoreceptor matrix proteoglycan 1)
- EAF2 (ELL associated factor 2)
- TM4SF1 (transmembrane 4 L six family member 1)
- RREB1 (ras responsive element binding protein 1)
- CXXC1 (CXXC finger protein 1)
- PC (pyruvate carboxylase)
- NR0B1 (nuclear receptor subfamily 0 group B member 1)
- CACNA1I (calcium voltage-gated channel subunit alpha1 I)
- ZWILCH (zwilch kinetochore protein)
- TMT1A (thiol methyltransferase 1A)
- PRCP (prolylcarboxypeptidase)
- CALU (calumenin)
- KCTD5 (potassium channel tetramerization domain containing 5)
- DTNA (dystrobrevin alpha)
- GFAP (glial fibrillary acidic protein)
- NPR2 (natriuretic peptide receptor 2)
- ATP5MJ (ATP synthase membrane subunit j)
- MCTP1 (multiple C2 and transmembrane domain containing 1)
- YIPF1 (Yip1 domain family member 1)
- PLSCR2 (phospholipid scramblase 2)
- OPRM1 (opioid receptor mu 1)
- ACAD8 (acyl-CoA dehydrogenase family member 8)
- ARID4B (AT-rich interaction domain 4B)
- EHMT1 (euchromatic histone lysine methyltransferase 1)
- OLFML2B (olfactomedin like 2B)
- DICER1 (dicer 1, ribonuclease III)
- ASAP2 (ArfGAP with SH3 domain, ankyrin repeat and PH domain 2)
- GUF1 (GTP binding elongation factor GUF1)
- PHACTR1 (phosphatase and actin regulator 1)
- CETN2 (centrin 2)
- CMAS (cytidine monophosphate N-acetylneuraminic acid synthetase)
- KRT12 (keratin 12)
- CRIPT (CXXC repeat containing interactor of PDZ3 domain)
- NOX4 (NADPH oxidase 4)
- CD40 (CD40 molecule)
- CLCNKB (chloride voltage-gated channel Kb)

Down-regulated or lower (72):
RAB21, ATP6V1C1, DLG3, IL4R, DNM1, ADAM28, FERMT2, NUP93, CENPS, CLU, CDC23, FBXO11, COG7, CTNNA3, LSR, ATP5MJ, DR1, GPRASP3, CUL4A, ARTN, CEP83, DEPDC5, GPER1, METRN, ANG,
ABCC5, FOXD2, CCL18, ANKRD26, BABAM2, CNTLN, ANXA11, ALOXE3, HBB, BIRC2, TBXA2R, PGRMC1, ALOX5AP, SATB1, ASMT, SORBS3, ATF6, DOP1A, C6orf47, ACTC1, ZNF821, SEC22B, ZNF83, HCG4, EML3,
APEH, PGAP4, CD55, AKR1C1, STK38, TSPAN4, DGKZ, CUL4B, BAX, AQP1, ATG12, CKLF, COMT, NGRN, DHRS9, ZNF148, TFDP1, ZNF862, EHBP1, COL11A1, ATXN7L1, RLBP1
